# LJP006 A549 24H-WZ-4-145-3.33

Organism: Homo sapiens
Source: Enrichr library LINCS L1000 Chem Pert
Set type: genes differentially expressed after treatment with a drug or compound
Resource: https://clue.io/

Up-regulated or higher (67):
- GPRC5B (G protein-coupled receptor class C group 5 member B)
- NPEPL1 (aminopeptidase like 1)
- GNPDA1 (glucosamine-6-phosphate deaminase 1)
- IRS2 (insulin receptor substrate 2)
- NREP (neuronal regeneration related protein)
- GADD45B (growth arrest and DNA damage inducible beta)
- ALDH5A1 (aldehyde dehydrogenase 5 family member A1)
- ST13 (ST13 Hsp70 interacting protein)
- STAR (steroidogenic acute regulatory protein)
- GULP1 (GULP PTB domain containing engulfment adaptor 1)
- GPNMB (glycoprotein nmb)
- EXT1 (exostosin glycosyltransferase 1)
- VAV3 (vav guanine nucleotide exchange factor 3)
- TSKU (tsukushi, small leucine rich proteoglycan)
- CD40 (CD40 molecule)
- PDCD4 (programmed cell death 4)
- TM4SF4 (transmembrane 4 L six family member 4)
- MXI1 (MAX interactor 1, dimerization protein)
- TPP1 (tripeptidyl peptidase 1)
- RAP1GAP (RAP1 GTPase activating protein)
- KLK5 (kallikrein related peptidase 5)
- NEU1 (neuraminidase 1)
- PLIN2 (perilipin 2)
- HOXA5 (homeobox A5)
- EFNA1 (ephrin A1)
- GSTA1 (glutathione S-transferase alpha 1)
- GRN (granulin precursor)
- ABHD4 (abhydrolase domain containing 4, N-acyl phospholipase B)
- GAS1 (growth arrest specific 1)
- PDGFD (platelet derived growth factor D)
- TPM2 (tropomyosin 2)
- HAPLN1 (hyaluronan and proteoglycan link protein 1)
- CDKN1C (cyclin dependent kinase inhibitor 1C)
- CTSA (cathepsin A)
- CAST (calpastatin)
- CUTA (cutA divalent cation tolerance homolog)
- CHGB (chromogranin B)
- FGA (fibrinogen alpha chain)
- NUPR1 (nuclear protein 1, transcriptional regulator)
- GSDME (gasdermin E)
- BTG1 (BTG anti-proliferation factor 1)
- FGG (fibrinogen gamma chain)
- ANXA4 (annexin A4)
- CFB (complement factor B)
- CERK (ceramide kinase)
- ALDOC (aldolase, fructose-bisphosphate C)
- BTG2 (BTG anti-proliferation factor 2)
- NRCAM (neuronal cell adhesion molecule)
- TF (transferrin)
- PTPRK (protein tyrosine phosphatase receptor type K)
- FDFT1 (farnesyl-diphosphate farnesyltransferase 1)
- TRAPPC6A (trafficking protein particle complex subunit 6A)
- LGALS3BP (galectin 3 binding protein)
- VAT1 (vesicle amine transport 1)
- HMOX1 (heme oxygenase 1)
- TST (thiosulfate sulfurtransferase)
- ADAMTS5 (ADAM metallopeptidase with thrombospondin type 1 motif 5)
- PAPSS2 (3'-phosphoadenosine 5'-phosphosulfate synthase 2)
- KRT18 (keratin 18)
- FADS1 (fatty acid desaturase 1)
- ASS1 (argininosuccinate synthase 1)
- GLS (glutaminase)
- TP53 (tumor protein p53)
- FTH1 (ferritin heavy chain 1)
- FN1 (fibronectin 1)
- PIK3C2B (phosphatidylinositol-4-phosphate 3-kinase catalytic subunit type 2 beta)
- PCK1 (phosphoenolpyruvate carboxykinase 1)

Down-regulated or lower (50):
- TRIP13 (thyroid hormone receptor interactor 13)
- BUB1 (BUB1 mitotic checkpoint serine/threonine kinase)
- CEP55 (centrosomal protein 55)
- TIMM13 (translocase of inner mitochondrial membrane 13)
- IL6ST (interleukin 6 cytokine family signal transducer)
- CDC42 (cell division cycle 42)
- BIRC5 (baculoviral IAP repeat containing 5)
- CENPA (centromere protein A)
- CXCL1 (C-X-C motif chemokine ligand 1)
- SPDL1 (spindle apparatus coiled-coil protein 1)
- AURKA (aurora kinase A)
- ZWILCH (zwilch kinetochore protein)
- CDH3 (cadherin 3)
- AK1 (adenylate kinase 1)
- SPRR3 (small proline rich protein 3)
- ITGA6 (integrin subunit alpha 6)
- DLGAP5 (DLG associated protein 5)
- HNRNPH1 (heterogeneous nuclear ribonucleoprotein H1)
- HOPX (HOP homeobox)
- TNC (tenascin C)
- PCP4 (Purkinje cell protein 4)
- CTNNAL1 (catenin alpha like 1)
- SUV39H1 (SUV39H1 histone lysine methyltransferase)
- ITK (IL2 inducible T cell kinase)
- PLAC8 (placenta associated 8)
- LGR5 (leucine rich repeat containing G protein-coupled receptor 5)
- CSTA (cystatin A)
- PBK (PDZ binding kinase)
- CKAP4 (cytoskeleton associated protein 4)
- KIF20A (kinesin family member 20A)
- NIBAN1 (niban apoptosis regulator 1)
- CCNA2 (cyclin A2)
- CENPE (centromere protein E)
- IFRD2 (interferon related developmental regulator 2)
- BZW1 (basic leucine zipper and W2 domains 1)
- ECT2 (epithelial cell transforming 2)
- UBE2S (ubiquitin conjugating enzyme E2 S)
- NETO2 (neuropilin and tolloid like 2)
- SLC5A6 (solute carrier family 5 member 6)
- RPL37A (ribosomal protein L37a)
- TMEM158 (transmembrane protein 158)
- CBR3 (carbonyl reductase 3)
- UBE2C (ubiquitin conjugating enzyme E2 C)
- TRBC1 (T cell receptor beta constant 1)
- EIF5 (eukaryotic translation initiation factor 5)
- ANP32E (acidic nuclear phosphoprotein 32 family member E)
- CEP15 (centrosomal protein 15)
- LSM7 (LSM7 homolog, U6 small nuclear RNA and mRNA degradation associated)
- TOP2A (DNA topoisomerase II alpha)
- PITPNC1 (phosphatidylinositol transfer protein cytoplasmic 1)
